Gene set: Benzocaine-1100 mg/kg in Corn Oil-Rat-Liver-5d
Species: Rattus norvegicus
Database: Enrichr library DrugMatrix
Set type: genes differentially expressed in rat or human cells and tissues after a compound
Resource: https://ntp.niehs.nih.gov/drugmatrix/

Up-regulated or higher (282):
Psme1, Cfl1, Fabp7, Mtarc2, Sqor, Vtn, Slc19a2, Apoc1, Fh, Tpt1, Aox1, Pts, Ceacam1, Cr1l, Rps3a, Rab11a, Acadl, Fahd2a, Spp2, Cycs, Gchfr, Klf6, Insig2, Pck1, Nlgn2,
Inmt, Popdc2, Luc7l2, Cyp7a1, Lipc, Ftcd, Dusp7, Maob, Sc5d, Stt3b, Arl2bp, Snrnp27, Ndufa3, Nipsnap1, Sub1, Rps10, Ldha, Smpd1, Fgf9, Gjb1, Cd63, Usp18, RGD1564906, Adora3, Ece1,
Hmox1, Uqcrc2, Uox, Rbm8a, Sod1, Use1, Gclm, Atosa, Dmac1, Cela1, Stradb, Psme2, Cdh1, Pnp, Canx, Depp1, RGD1565157, Pnrc1, Spcs3, Slc10a1, Sec11a, Herpud1, Hadhb, Jun, Tmcc2,
Sec11c, Hrg, Ppp2r5e, Auh, Mbl1, Slc25a25, Gpm6a, Bri3, Cdip1, Dstn, Selenoi, Nipsnap3a, Diaph1, Dennd5a, Gstm1, Gsta3, C4bpa, Fbxw5, Aadac, Akr1c3, Cept1, HSD3B, Atf3, Zfhx4, Mpst, Rfc1,
Zfp655, Cyp1a2, Cyp2c11, G0s2, Alox15, Rps17, Bpgm, Tmed2, Shfl, Abcb11, Hnrnpm, Rps20, G6pc1, Rnf128, Ddc, Decr1, LOC302085, Nr1h4, Enpep, Slc22a18, Hao2, Os9, Zfp36l1, Ybx1, LOC120102456,
Cyp3a9, Hmgcs1, Lrpprc, Gpnmb, Sult1e1, Tmed10, Itpa, LOC120101643, Zfp36, Cyb5a, Pgrmc1, Retsat, RGD1561181, Pecr, Cd14, Hspe1, C2, Atp5pb, Cert1, Msmo1, Ndufa5, Chmp5, Kdelr2, Pgam1, Uqcrh,
Cyp2a2, Slc40a1, Dhtkd1, Txn1, Bkgd, Acsm2, Notch2, Rpl10, Nptxr, Srsf11, Isca2, Gckr, Mgat4b, Osbpl9, Cyp3a18, Map2k5, Ugt2b15, Btg2, Prdx1, Perp, Nme2, Eif3h, Akr1c14, Vdac3, Kat2b,
Nnt, Cox5a, LOC366772, Bsg, F10, Tmed7, Fmc1, Churc1, C5l1, Cyp51, Kctd6, Snrpel1, Rpl39, Stbd1, P4hb, Egr1, Cyp2e1, Timm8a1, Ybx3, Upb1, Gdi2, Sdf2l1, Gsta2, Urod, Prph,
Havcr1, Mrps35, Selenof, Fos, Atp5mf, Alad, Adamts1, Slc39a4, Prelid1, Cdc50a, Apoa2, Tmem176a, Tmem256, Hsd17b6, Cops9, Ndufb10, Tacr1, Tmed9, Ppp1r3c, Mdh2, C4bpb, Tspan12, Irak1, Nme1, Ptcd3,
Nfe2l2, Aldh3a2, Tram1, Smad5, Selenop, Cstb, Reep6, Atg12, Dpp4, Mrpl53, Ctsc, Calm2, Mmp2, Rnf19a, Grpel1, Slc39a8, Dab2ip, Ldhal1, Carhsp1, Glod5, Kank1, Cnn3, Macroh2a1, Rnls, Alas2,
Sptbn1, Rps6, Serpina10, Scp2, Cyp3a23-3a1, Pbld1, Mif, Ndel1, Arf4, Avpr1a, Psma6, Acaa2, Pdia4, Tgoln2, Ccl6, Stmp1, Fetub, Rbm39, Ndufb7, Mrps30, Scn4a, Xylb, Ankrd13c, Pon2, Pon1,
Tent2, Vegfa, Bcap31, Rbp1, C1qbp, Ndufs7

Down-regulated or lower (318):
Uso1, Fbp1, Cmbl, Katnbl1, Gabarap, Cavin3, Echs1, Stmn1, Hmg20b, Serpina3c, Cul3, Nit2, Kmo, Fgb, Cyp2c22, Dusp2, Itih3, Napa, Myd88, Scoc, Psmd2, Gk, C3, Polr2i, Pgk1,
Rida, Phb2, Adh1c, Amfr, Rpl18, Dpys, Dgat2, Tprg1l, Stat3, Cox7a2l, Ca3, Cdo1, Slc17a5, Cd302, Serping1, Ehhadh, Srsf5, Cpne3, Stap2, Phlda3, Acadvl, Mrps23, Tpsb2, Psmc4, Dmgdh,
Plau, Atp5f1a, St3gal6, Ctsl, S100a9, Csad, Hspa5, Adipor2, Mpp1, Psmb4, Mpnd, Eif2s2, Glrx3, Tmem205, A2m, C18h18orf32, Macrod1, Gda, Plac8, Pttg1ip, Cops4, Cxcl1, Eef1b2, Slc37a4, Rdh7,
Csde1, Hpn, Ppcs, Atp5f1d, Sigmar1, Tmem126a, Timm13, Stard7, Fcgrt, Tmem14c, Rps15, Eef1g, Vkorc1, Dcxr, Cd74, Mtarc1, Polg2, Cnppd1, Ethe1, Hmgn1, Anapc11, Fam91a1, Clu, Mrps5, Psmb7,
Rpl12, Pnpla2, Ndufb11, Sult2a1, Slc25a30, Mgst1, Prdx4, Ptprj, Atp6v1c1, Hikeshi, Rnase4, Lactb2, RT1-Da, Mpc1, Psme4, Hadh, Serpini2, Eif4a1, Stac3, Agpat2, Aspg, Mcrip2, Ugp2, Pfkfb1, Fads2,
UGT1A6, Sephs2, Alb, Gstt3, Eif2s1, Ppp1ca, Serp1, Trnt1, Dus1l, Naxd, Papss1, Tnfaip1, Cmc1, Cisd1, Ces1e, Ang, Khk, Rrp7a, Grhpr, Gnmt, Prodh1, Tsku, Usp38, Anapc2, Tubb5,
Wfdc2, Sars1, Icam1, Sert1, Adprs, Arl6ip5, Rps11, Tmem147, Cyp2c6, Ephx1, Cdc42, Cldn3, Cmpk1, Usp5, Prg2, Glul, Gadd45gip1, Vamp4, Arg1, Tst, Eif5, Msrb1, Pabir1, Gc, Chtopl1,
Bnip3l, Fasn, Acaa1b, Acly, Plg, Sumo3, Slc34a2, Yipf1, Ndufv2, Kcna2, Baat, Hp, Acox1, Iah1, Cideb, Cpb2, P4ha2, Rbbp7, Serf2, Abhd14b, Swi5, Apcs, Orm1, Prodh2, Abcf2,
Ube2z, Pkdcc, Apoa5, Slc38a3, Klf15, Gbe1, Suclg1, Serpind1, Plpp2, Pfdn1, Pacc1, Immt, Pah, Tubb4b, Mrps12, Comt, Ppa1, Rack1, Fabp1, Fth1, Osgin1, Hsd3b7, Lrp1, Nap1l4, Slco2b1,
Ciao2a, Hspb8, Klkb1, Pold4, Rpl6, Me1, Bach1, Itih4, Pccb, Serpina3n, Acss2, Hmgb2, Esd, Sds, Rpsa, Clpp, Gclc, Serpina11, Psmd13, Plbd2, Selenbp1, Psmd11, Ttc1, Atp5mc1, Pigr,
Sdhb, Mrpl30, Etfb, Pitpnb, Psmd12, Pgap6, Bckdhb, Atp6v0b, Asic3, Cfi, Apoe, Smim14, Ahcy, Crym, SULT1C1, Lage3, Emc6, Mrpl14, Akap4, Lyz2, Mat1a, Rab5if, Puf60, Nr1h3, Kifc1,
Ei24, Acy1, Pmvk, Fcna, Srd5a1, Ghdc, Fbxo9, Tln2, Slpi, Serpina3m, Rps19, Btf3, Mtch2, Hacl1, Shmt2, Ninj1, Hsd17b10, Nrep, Pxmp2, Adtrp, Samm50, Cpt1a, Spc24, Nudt4, Hspa8,
RGD1563521, Dio1, Scarb1, Tat, Acads, Mterf4, Dhrs1, Enpp2, Creg1, Rcl1, Abi1, Atp5mc3, Nit1, Tmpo, Nob1, Lamtor1, Rarres2, C9
